Organism: Homo sapiens
Source: Enrichr library LINCS L1000 Chem Pert
Set type: genes differentially expressed after treatment with a drug or compound
Resource: https://clue.io/

Up-regulated or higher (53):
- ADCY1 (adenylate cyclase 1)
- ADGRG6 (adhesion G protein-coupled receptor G6)
- APOD (apolipoprotein D)
- BAD (BCL2 associated agonist of cell death)
- BTG1 (BTG anti-proliferation factor 1)
- CADPS2 (calcium dependent secretion activator 2)
- CCDC28A (coiled-coil domain containing 28A)
- CCN2 (cellular communication network factor 2)
- CD59 (CD59 molecule (CD59 blood group))
- CDH3 (cadherin 3)
- CDKN1B (cyclin dependent kinase inhibitor 1B)
- CHMP6 (charged multivesicular body protein 6)
- CTSH (cathepsin H)
- CXCR4 (C-X-C motif chemokine receptor 4)
- DHX40 (DEAH-box helicase 40)
- FBXL12 (F-box and leucine rich repeat protein 12)
- FOXN3 (forkhead box N3)
- FSTL1 (follistatin like 1)
- GDF15 (growth differentiation factor 15)
- GSDMB (gasdermin B)
- GULP1 (GULP PTB domain containing engulfment adaptor 1)
- HERPUD1 (homocysteine inducible ER protein with ubiquitin like domain 1)
- HMGA2 (high mobility group AT-hook 2)
- IGFBP5 (insulin like growth factor binding protein 5)
- IGFBP7 (insulin like growth factor binding protein 7)
- INPP4B (inositol polyphosphate-4-phosphatase type II B)
- IQGAP2 (IQ motif containing GTPase activating protein 2)
- KCNK1 (potassium two pore domain channel subfamily K member 1)
- MGP (matrix Gla protein)
- MSRA (methionine sulfoxide reductase A)
- MTUS1 (microtubule associated scaffold protein 1)
- NEAT1 (nuclear paraspeckle assembly transcript 1)
- OGFOD3 (2-oxoglutarate and iron dependent oxygenase domain containing 3)
- PAN2 (poly(A) specific ribonuclease subunit PAN2)
- PDGFD (platelet derived growth factor D)
- PLAAT4 (phospholipase A and acyltransferase 4)
- PPOX (protoporphyrinogen oxidase)
- PSMB8 (proteasome 20S subunit beta 8)
- PVALB (parvalbumin)
- RBM6 (RNA binding motif protein 6)
- SERPINA3 (serpin family A member 3)
- SFRP1 (secreted frizzled related protein 1)
- SLC6A8 (solute carrier family 6 member 8)
- SLC7A11 (solute carrier family 7 member 11)
- SPINT2 (serine peptidase inhibitor, Kunitz type 2)
- STAT5B (signal transducer and activator of transcription 5B)
- TBX3 (T-box transcription factor 3)
- TCTN1 (tectonic family member 1)
- TJP2 (tight junction protein 2)
- TNFSF10 (TNF superfamily member 10)
- TXNIP (thioredoxin interacting protein)
- VWF (von Willebrand factor)
- XIST (X inactive specific transcript)

Down-regulated or lower (52):
AIMP2, BAG3, BHLHE40, BPI, CCL4, CCND1, CEACAM8, CEBPA, CHI3L1, CHN1, CLC, CLIC5, CYBB, CYP1B1, DEFA4, DUSP2, EGR1, EGR2, EGR3, ELANE, GAB2, GNAI1, GRIA2, HSPA2, IGHMBP2,
IL1RAP, ITGB1BP1, LAPTM4B, LTF, MMP9, MSLN, NPTX2, NPY, ODC1, PAM, RGS2, RRS1, S100A8, S100A9, S100P, SCGB2A1, SGPP1, SLC26A2, SLC2A5, SLPI, SOX11, TCFL5, TDO2, TEX10, TM4SF1,
TXNDC9, WT1

Set: LJP005 MCF7 3H-GDC-0980-0.37
